# Genomic Chinese Clear Renal GSE126964 1

Organism: Mus musculus
Source: Enrichr library RNAseq Automatic GEO Signatures Mouse
Set type: genes differentially expressed between conditions of a GEO RNA-seq study

Up-regulated or higher (250):
Abca1, Abcc1, Abcg1, Adam17, Adcy3, Agap2, Aldoa, Aldoart2, Angptl2, Anxa2, Anxa4, Apaf1, Apbb1ip, Arhgap22, Arhgap25, Arhgap30, Arhgef6, Arl6ip6, Arrb2, Asap1, Ascc3, Atg12, Atl3, Baz1a, Baz1b,
Bbc3, BC017643, Bcl6, Bhlhe41, Bmp1, C3, Calu, Camk1d, Cav1, Cav2, Cavin3, Cbfb, Ccdc85b, Ccdc88a, Ccnd1, Cd276, Cemip2, Cep170, Cep250, Chst12, Chst14, Cnot8, Col4a1, Col4a2, Col6a2,
Colgalt1, Coro1a, Coro1c, Coxfa4l2, Csf1r, Csk, Csnk1a1, Cxcr4, Cybb, Cyria, Dars1, Dck, Ddb2, Ddit4, Dennd5a, Dipk2a, Dock2, Dock4, Eda2r, Efna3, Egln3, Ehbp1l1, Ehd2, Eno1, Eno2,
Entpd1, Erap1, Esyt2, Ezh2, Fchsd2, Fkbp1a, Fli1, Flna, Fmnl3, Fn1, Fndc3b, Gbp5, Git2, Gm11814, Gm14676, Gm15653, Gm7182, Gm7331, Gm7823, Gnai2, Gramd1a, Grk2, H2-DMa, H2-K1, H2-M3,
H2-T23, H2-T7, Hck, Hcls1, Hk1, Hk2, Hmgxb3, Hsf4, Ier5, Ifitm1, Ints6l, Ipo9, Iqgap1, Itga4, Itga5, Itgb1, Jrkl, Kdm2b, Kdm3a, Krt83, Lama4, Lamc1, Laptm5, Lgals1, Lipa,
Lix1l, Lrp1, Lrrk1, Map3k14, Map3k20, Map4k4, Marchf1, Marcks, Maz, Mbnl1, Mcm5, Met, Mgat1, Msr1, Mybl1, Myo1f, Myo9b, Myof, Narf, Nck1, Nckap1l, Ncor2, Nde1, Nek6, Neto2,
Myc, Nr3c1, Nrp2, Nup85, Olfml2b, P4ha1, Pcdhgc3, Pdk1, Pea15a, Pfkfb4, Pfkp, Pgam1-ps2, Phka2, Phlda3, Pkm, Pkn1, Plin2, Plod2, Plod3, Plxna3, Plxnd1, Pofut4, Polh, Ppp1r18, Ppp1r9b,
Prdx4, Prex1, Psd4, Psmb8, Ptp4a3, Ptprc, Ptpre, Pygl, Rab31, Rcn1, Rgs19, Rhbdf2, Rhog, Rnaset2b, Rnf145, Rnf149, RP23-61O11.11, Rrm1, S100a10, Sacs, Sap30, Scd3, Sec24d, Septin7, Septin9,
Serpinh1, Setd7, Sf3b3, Sh2b3, Sh3glb1, Shc1, Shmt2, Sipa1, Slc15a4, Slc16a3, Slc1a4, Slc2a1, Slc2a3, Lat2, Slco3a1, Smap2, Smc4, Smyd2, Spag4, Sparc, Spi1, Sspn, Stk4, Stx4a, Tap1,
Tbc1d2b, Tbxas1, Tgfb1, Tm6sf1, Tmcc1, Tmem131l, Tmsb10, Tnfaip3, Tnip1, Lcp1, Trio, Tuba1c, Tubb6, Utp25, Vash1, Vasp, Vegfa, Vim, Vwf, Ybx3, Yeats2, Ywhah, Zfp395, Zfp646, Zhx2

Down-regulated or lower (250):
AA986860, Abat, Abhd14a, Acaa1a, Acot3, Acp3, Acsf2, Acy1, Adamts16, Adgrv1, Adh1, Agxt, Alad, Aldh6a1, Als2cl, Amph, Angptl1, Aqp2, Aqp6, Asb15, Aspdh, Ass1, Atp1a1, Atp6v0a4, Atp6v0d2,
Atp6v1b1, BC051665, Bmp7, Bmpr1b, Brinp3, Bsnd, Ca10, Calb1, Camk2a, Camk2g, Casr, Casz1, Cdc50b, Cdh9, Chl1, Chp2, Chrna4, Clcnka, Clic5, Cntn1, Coch, Col4a6, Cpne4, Cpne6, Crabp1,
Crb2, Crhbp, Cryaa, Cyp4f15, Cyp4f18, Dach1, Dcxr, Ddn, Ddx25, Dio1, Dmrt2, Dner, Dpp6, Dusp26, Eaf2, Echs1, Efhd1, Egf, Ehf, Elf5, Enpp6, Epb41l4b, Epn3, Erbb4, Esrp1,
Esrrb, F11, Fam151a, Fam222a, Fbp1, Fer1l6, Fgf1, Fgf9, Flrt1, Fmn2, Fmo5, Foxi1, Foxi3, Frem1, Frmd7, G6pc1, G6pc3, Gabra2, Gata3, Glod5, Gm38392, GM38400, Gm43960, Gm5424, Gm5540,
Gm7416, Gm7694, Gpat3, Gpx5, Gpx6, Gramd1b, Grhl2, Grik5, Grm1, Hecw1, Hepacam2, Hoga1, Hpcal4, Hpd, Hpgd, Hs6st2, Hykk, Inpp5j, Insrr, Insyn1, Irx1, Irx2, Kcnh3, Kcnh6, Kcnj1,
Kcnj10, Kcnk10, Kctd8, Klhl14, Klhl3, L1cam, Ldhd, Lhx1, Lin52, Lingo2, Lmx1b, Lrp1b, Lrrtm1, Lypd6b, Mapk4, Marchf10, Mrgprf, Mycn, Myo3b, Myzap, Nat8l, Nell1, Nos1, Nphs1, Nphs2,
Hrg, Nrk, Ntng1, Osbpl6, Ovol2, P2ry1, Pak6, Pappa2, Pcdh9, Pck2, Pcp4, Pepd, Phf21b, Phyhip, Pigr, Pik3c2g, Pla2g4f, Plpp4, Plppr1, Pm20d1, Prdm16, Proc, Prom2, Prr35, Ptger1,
Pth1r, Ptpro, Ptprq, Pvalb, Rab25, Ralyl, Ranbp3l, Rassf10, Rhcg, Rhox4c, Scn2a, Scnn1a, Scnn1b, Scnn1g, Scrn2, Sfrp1, Sfxn2, Sh3gl2, Sim2, Slc12a1, Slc12a3, Slc13a3, Slc13a5, Slc22a6, Slc22a7,
Slc22a8, Slc26a4, Slc26a6, Slc26a7, Slc2a12, Slc34a1, Slc34a3, Slc36a2, Slc36a3, Slc38a3, Slc4a1, Slc4a9, Slc5a11, Slc5a2, Slc60a1, Slc6a17, Slc7a8, Slc9a2, Slc9a3, Slc9a4, Sorcs1, Sost, Sphk2, Stra6, Syt7,
Tacstd2, Tagln3, Tfap2a, Tfap2b, Tmem178, Tmprss2, Tmprss4, Tnnc1, Tnni1, Tnnt2, Treh, Trpm6, Trpv6, Tubal3, Tubb2b, Tyro3, Tyrp1, Umod, Upp2, Vsig8, Vtcn1, Vtn, Vwa5b1, Wnk4, Xpnpep2

Study: GSE126964
